MGS1165 Murine Pax3GFP age6wk primary myoblast 3days ex vivo v freshly isolated GSE15155
Mus musculus, Enrichr library SysMyo Muscle Gene Sets

Study: GSE15155
Set type: genes differentially expressed in disease samples or models against controls
Resource: http://sys-myo.rhcloud.com/

Up-regulated or higher (102):
Parpbp, Alcam, Trip13, Dusp9, Cenps, Mthfd2, Trp53i11, Ddx39a, Rcc2, Kntc1, G6pdx, Arhgap22, Lgals3, Tmeff1, Zfp7, Smyd4, Myef2, Apex1, Milr1, Rnf128, Noa1, Mex3b, Tafa5, Kif4, Mms22l,
Rad54b, Hells, Stil, Ddias, Csf1, Col13a1, Nhp2, Dkc1, Met, Hat1, Gm12669, Akr1b8, Haus6, Prmt1, Ppa1, Comtd1, Slc44a2, Orc6, Lamb3, Shmt2, Wdhd1, Nup43, Gclm, Cdc6, Aldh18a1,
Lrr1, Mbnl3, Pwwp3b, Tes, Donson, Ahsa2, Haspin, Pak1, Myof, Abtb3, Dynap, Lyar, Ranbp1, Kcnn4, Mfap3l, Spp1, Hes6, Hmga2, Mcm3, Rin1, Pgd, Gtse1, Prkg2, Niban2, Umps,
AI467606, Asns, Gsta2, Ccne1, Uhrf1, Tmem271rt, Bora, Rasa1, Cenph, Rps6ka6, Lrrc59, Mrps6, Prmt5, 1700012B09Rik, Baiap2l1, Steap1, Ska3, Aaas, Pclaf, Pfas, Nop2, Macc1, Yars2, BC055324, St8sia2,
Gm20667, Lrp8
